CPC007 PC3 6H-ncgc00183412-01-10.0
Homo sapiens, Enrichr library LINCS L1000 Chem Pert

Set type: genes differentially expressed after treatment with a drug or compound
Resource: https://clue.io/

Up-regulated or higher (44):
- EIF3M (eukaryotic translation initiation factor 3 subunit M)
- CCDC25 (coiled-coil domain containing 25)
- HEMK1 (HemK methyltransferase 1, mitochondrial release factors N(5)-glutamine)
- TANK (TRAF family member associated NFKB activator)
- HSPH1 (heat shock protein family H (Hsp110) member 1)
- DPYSL4 (dihydropyrimidinase like 4)
- BTD (biotinidase)
- EPS8L2 (EPS8 signaling adaptor L2)
- ANO10 (anoctamin 10)
- APC2 (APC regulator of Wnt signaling pathway 2)
- CNOT4 (CCR4-NOT transcription complex subunit 4)
- ASCL3 (achaete-scute family bHLH transcription factor 3)
- ARHGAP19 (Rho GTPase activating protein 19)
- CHMP3 (charged multivesicular body protein 3)
- JMJD7 (jumonji domain containing 7)
- ATP5F1D (ATP synthase F1 subunit delta)
- SDHB (succinate dehydrogenase complex iron sulfur subunit B)
- BBX (BBX high mobility group box domain containing)
- HBS1L (HBS1 like translational GTPase)
- CD53 (CD53 molecule)
- ADH5 (alcohol dehydrogenase 5 (class III), chi polypeptide)
- CILP (cartilage intermediate layer protein)
- AASS (aminoadipate-semialdehyde synthase)
- ZC3H7B (zinc finger CCCH-type containing 7B)
- APOE (apolipoprotein E)
- C19orf53 (chromosome 19 open reading frame 53)
- RERGL (RERG like)
- DRD1 (dopamine receptor D1)
- NOSIP (nitric oxide synthase interacting protein)
- GFAP (glial fibrillary acidic protein)
- GTF2H3 (general transcription factor IIH subunit 3)
- IER3IP1 (immediate early response 3 interacting protein 1)
- AKT1 (AKT serine/threonine kinase 1)
- ERGIC3 (ERGIC and golgi 3)
- ADAMTS8 (ADAM metallopeptidase with thrombospondin type 1 motif 8)
- PMS2P3 (PMS1 homolog 2, mismatch repair system component pseudogene 3)
- TLCD3A (TLC domain containing 3A)
- GADD45B (growth arrest and DNA damage inducible beta)
- CD81 (CD81 molecule)
- GUCY1B1 (guanylate cyclase 1 soluble subunit beta 1)
- BIRC2 (baculoviral IAP repeat containing 2)
- ABCA4 (ATP binding cassette subfamily A member 4)
- C6orf62 (chromosome 6 open reading frame 62)
- GRN (granulin precursor)

Down-regulated or lower (13):
- AMDHD2 (amidohydrolase domain containing 2)
- ATP5MJ (ATP synthase membrane subunit j)
- BAHCC1 (BAH domain and coiled-coil containing 1)
- BLTP2 (bridge-like lipid transfer protein family member 2)
- CHIC2 (cysteine rich hydrophobic domain 2)
- DAXX (death domain associated protein)
- GATA3 (GATA binding protein 3)
- HNRNPH2 (heterogeneous nuclear ribonucleoprotein H2)
- IMPG1 (interphotoreceptor matrix proteoglycan 1)
- IRF5 (interferon regulatory factor 5)
- LCK (LCK proto-oncogene, Src family tyrosine kinase)
- OXCT1 (3-oxoacid CoA-transferase 1)
- PPP2R5D (protein phosphatase 2 regulatory subunit B'delta)
